SUFU (DataSet_03_437)
Homo sapiens, KnockTF

Method: differential expression after knockdown or knockout of a transcription factor or cofactor; direction is not given

Most changed genes, in the source's order (500):
S100A7, S100A7A, MMP3, SLC4A4, GJA1, TNIP3, C3, FMO1, NLRP7, TDO2, CYP24A1, GBP6, TSPAN8, TREM1, SERPINB4, IP6K3, PGLYRP4, PDZK1IP1, IL33R, CDH11, LBH, SERPINB3, TIMP3, NOS3, VNN2,
EGR2, IGFBP5, PRDM16, SERPINA3, CSF2RB, FOXI1, CHI3L2, FAIM2, ZNF365, CA9, SLC6A20, STAB2, TMPRSS11D, PI3, SERPINB2, FOS, IL33, SAA1, IL17C, NAP1L3, RHBG, LBP, BCL11A, SGK1, MMP13,
LRRC26, SAA2, OLR1, NR2F1, CCL20, S100A8, ADAMTS6, GEM, SLAMF7, TMPRSS11E, CSF3R, H19, IDO2, NRG1, MACC1, NAV3, EGR1, KCNJ2, KRT14, CD14, EVX1, FNDC8, IL6, CFB, SAMD9L,
KCNJ15, RPSAP52, FOSB, C1S, KCNJ5, KRT33B, MYO3B, CPNE4, SH3GL3, PDE1C, SAMD9, CDK14, ECHDC1, CRYGN, GAL3ST2, INHBE, HEPHL1, FAM167A, HOPX, ANKRD1, CD180, PLA2G4E, GLYATL2, SEMA3A, MEF2C,
XAGE2, ATP6V0C, CD8A, COLEC10, KCNK7, TNFRSF11B, C1R, S100A12, PKHD1, SORBS2, RIMBP3, SPARC, CSF2, TNF, ADAMTS4, CXorf58, GPRC5D, SULT1B1, SLC2A9, SCEL, C11orf86, EBI3, MGP, HNF4G, EPGN,
ACTA1, ADH1C, CHST8, GLYATL1, RETNLB, SNORD117, TEK, UPP2, PID1, FCGBP, AWAT2, CNGB1, CALD1, KRT34, CPVL, THSD1, ZDHHC2, IVL, AGTR1, AHRR, C4BPB, IL10RA, KCND3, LY75, MEFV,
NAP1L2, NPR3, PCDHAC1, RAB34, ATP10B, FN1, IL1B, PAPPA, COL17A1, SPOCD1, ADAMTSL3, ZNF655, FUT9, ITGB8, AGAP5, SLEAR, IDI2-AS1, KIF17, MUC21, OR5B2, PGF, SLC4A1, XG, XKR9, C1QTNF1,
PRLR, ZC3H12A, PLAC8, TRAF1, KDR, LMOD1, RGMA, APCDD1L, C2, SDR16C5, SYNPO2, TRPA1, FEZ1, WNT11, SLC24A3, MMP1, SLC5A1, CD274, CHST11, GABRP, NCALD, CEACAM5, ANXA13, BIRC7, C8orf74,
CDH16, CHRNB2, CPB1, FGF17, HPN, IL13RA2, MIR429, MMP23B, NEFH, OR5B12, TMC3, TRIM54, PLCXD3, BDNF, S100A9, DACT3, CPNE5, FABP6, FCRLA, GLI1, SH3RF3, TG, PDCD1LG2, RTKN2, AKR1C2,
SIRPB1, ATP13A4, FBXO39, DSE, MMP12, GYPC, STAC2, RASSF9, ACTN3, ADAMTS20, ADCY10, AFF2, BCAT1, CASP5, CCR1, CD34, COL24A1, ENHO, FGF2, FOXP2, GABBR2, GP5, GUCY2D, HEPACAM2, HEY2,
HIGD1B, IGFALS, IL34, KCNC1, KLHDC7B, LANCL3, MAT1A, MYBPC2, MYOZ1, NOS2, OPRK1, PCDHGC5, PMS2P5, POU6F2, PRSS3, RASGRP1, SH3GL2, SLC46A2, SNORA14B, SNORD99, SPINK5, SRSF12, ST18, TRPM8, TUBAL3,
MAGED1, KLHDC7A, MAP2, GGT1, TXNIP, B4GALNT2, SLAIN1, CCDC89, EFHC2, FGF21, KIF6, BHLHA15, HP, KRTAP5-1, PKNOX2, RTN4RL2, DUSP1, C11orf91, DEMA1, FGL2, ZEB2, KMO, SACK1A, NAALADL2, HSD17B2,
WNT4, EREG, SPP1, DIO1, TNFSF11, SLCO2A1, BEST1, KRT5, FCRL2, HOXD11, IL1RAPL1, RP1L1, ST6GALNAC3, GSTA1, MUC16, IL20RB, PLA2G2F, DOCK10, NR3C2, TWIST1, ABCG2, TAGLN, LOX, ASB2, RASGRP2,
NFE2, SLC15A2, ANKRD53, ATP6V1B1, CCDC73, CHODL, ELAVL2, EPB42, CIMIP2A, FCRL6, FPGT-TNNI3K, GALM, GLT8D2, HOXD10, IFNK, KCNE1, KLHDC9, LIPK, MAFA, MAGEB6, MIR1249, MIR135B, MIR1972-1, MIR559, MYL7,
NHLRC4, NPR1, OR1F1, P4HTM, S100A5, SAMD5, SCARNA6, SLC45A1, SLC9A9, SNORD89, SNORD9, SPIB, SPINK4, TTC36, VTN, VWA3A, WDR64, LAPTM5, SERPINB13, FSCN1, CES1, BOC, CPM, ZNF737, MAPK11,
PIWIL4, ROR1, ERBB4, STX19, MAPK12, DTNA, SLC28A3, ATP8B4, GUCA1B, SOCS1, NDRG1, FGF19, VTCN1, GJB2, ANKRD22, LAMC2, CASP14, CABP4, PIGR, LCN2, TMEM121, ZBTB7C, VNN1, AREG, MGAM,
CNKSR2, COPZ2, LRRC4, PCDHB9, ROPN1L, TMEM89, WFDC13, EML1, FGF1, PGBD5, LOXL2, EMP3, ITGBL1, OSBPL6, SDK2, SLC16A10, TAS2R5, CLGN, EGR3, HHEX, PDGFRL, CD177, CDH17, CYBA, KCNJ12,
NCKAP1L, PCDHB11, DAPP1, FRMD3, ZNF516, CYS1, CSAG3, CYP2B6, HAL, SATB1, TLR7, CREB5, CYB5R2, COL6A2, STX11, CXCL3, FGL1, KCNQ3, RAET1G, TYMP, ADRA1D, SLC16A9, SLITRK6, ADCY8, ADRA2A,
ARX, BHMT2, C12orf42, CACNA1I, CELP, CHRM4, CIB4, CLDN5, COL28A1, CUX2, CXXC4, CYP7B1, DUSP13B, EEF1A1P9, FGD2, FNDC1, FSD2, FXYD1, GPBAR1, GRIK2, GRIN1, HNF1B, HUS1B, IGFBP7, INSC,
INSL4, INSRR, IRF4, IRS4, IRX4, KY, LDLRAD1, LRP2, MEP1A, MIR302A, MIR593, MUC15, NCF1, NPTX2, NTN3, OR7E91P, OXTR, P2RY4, PCDHGA5, PFN3, PGPEP1L, PLAC9, PTPRVP, RHCG, RIMS4
